Gene set: Lumateperone (tosylate)_Hs 766T
Species: Homo sapiens
Database: Harmonizome dataset Tahoe Therapeutics Tahoe 100M Perturbation Atlas
Description: Lumateperone (tosylate) perturbation in Hs 766T cell line (Tahoe Therapeutics)
Set type: drug perturbation
Association: gene-drug perturbation associations by differential expression of gene following drug perturbation
Measurement: gene expression by RNA-seq

Increased expression (100):
CD55, LMO7, PALM2AKAP2, PDE4D, MACF1, IL1RAPL1, SLC35F3, ASPH, PDLIM5, ST3GAL6, BCAR3, RIGI, MYH9, MYOF, VCL, MBNL1, KCNMA1, HIVEP2, SAMD9, AOPEP, EXT1, PLS3, GRB10, HMGA2, AHNAK,
KCNK1, MAP4K4, PSD3, AMOTL1, PICALM, LAMC2, HIVEP3, DDX60L, MTSS1, AKAP13, SULF2, DST, IFI44L, INTS6, RASAL2, GBE1, SMAD3, RALY, ZC3HAV1, EFNA5, LAMC1, ABTB2, FOXO1, PALLD, TBC1D8,
KLF5, PRELID2, RABGAP1L, PTK2, STAT1, HNRNPA2B1, KIAA1671, MTAP, BRIP1, FOXP1, DOCK4, HSP90AA1, RNF217, MECOM, ZEB1, SIK3, CTBP2, SP100, DPYD, SLC5A3, NEK7, CDK6, ZSWIM6, FRMD6, HSPA8,
IFI44, CSMD2, SEMA3C, LUZP1, IFIT3, MSN, RAD51B, NT5E, IQCJ-SCHIP1, DYRK1A, ANO1, CD44, IFIT2, LPP, ABL2, PLEC, PRSS23, PLXNA2, HDAC9, ASAP1, AGO2, DOCK5, FNDC3B, TSC22D1, PARP14

Decreased expression (100):
GAPDH NDRG1 FLNB CLU TMSB10 MT2A GPRC5A RPS6 GOLGA4 PTMA EMP1 IGF2 S100A10 RPS13 NAMPT SCD GNAS RPS21 HSP90B1 B2M WASF2 HM13 EFHD2 RPLP2 MINDY2
HLA-B RPS19 IFITM3 DLG1 AKAP9 EIF1 SQLE S100A2 LMNA SH3BGRL3 CYB5R3 IFITM1 ZCCHC7 RPL8 S100A6 P4HB MORF4L2 DSTN SRP54 ID1 ACBD3 SLC25A37 POLR2A MARCKS ARL6IP1
SEC31A PKM MAP1LC3B EIF2S2 CD99 PPDPF ITCH GARS1 RPLP1 CNRIP1 HSPA5 HLA-A MYADM DHRS3 P4HA1 ARF4 RPL7A COG5 RPS8 RPS23 ARID4B CSNK1E FTL RPL32 RPL34
ASH1L RPS25 FSCN1 NUCB2 RPL35A RPL23 PFN1 ANXA1 KMT2E FOSL1 TMSB4X ANKIB1 MT1X LOC112694756 EPHA2 PNISR GOLGA2 YBX3 LMAN1 KRT17 ALDH3A1 SHC1 RPL12 TMEM165 S100A9
